Set: BRD-A39093044_2-[(chloroacetyl)(3-methoxyphenyl)amino]-N-(2-phenylethyl)-2-thien-2-ylacetamide_HCC515_6.0_h_10.0_um
Species: Homo sapiens
Database: Harmonizome dataset LINCS L1000 CMAP Signatures of Differentially Expressed Genes for Small Molecules
Set type: small molecule perturbation
Association: gene-small molecule associations by differential expression of gene following small molecule perturbation
Measurement: gene expression by L1000 assay

Increased expression (81):
- SLC2A5 (solute carrier family 2 member 5)
- IFI27 (interferon alpha inducible protein 27)
- BGN (biglycan)
- HERPUD1 (homocysteine inducible ER protein with ubiquitin like domain 1)
- TNFAIP3 (TNF alpha induced protein 3)
- S100A8 (S100 calcium binding protein A8)
- DSG3 (desmoglein 3)
- ADM (adrenomedullin)
- SOD2 (superoxide dismutase 2)
- A2M (alpha-2-macroglobulin)
- ISG20 (interferon stimulated exonuclease gene 20)
- FSD1 (fibronectin type III and SPRY domain containing 1)
- ATF3 (activating transcription factor 3)
- IGL (immunoglobulin lambda locus)
- CD52 (CD52 molecule)
- WT1 (WT1 transcription factor)
- BAG3 (BAG cochaperone 3)
- MMP9 (matrix metallopeptidase 9)
- MME (membrane metalloendopeptidase)
- OLFML2A (olfactomedin like 2A)
- RGS5 (regulator of G protein signaling 5)
- CTSZ (cathepsin Z)
- MFAP2 (microfibril associated protein 2)
- JUN (Jun proto-oncogene, AP-1 transcription factor subunit)
- DUSP1 (dual specificity phosphatase 1)
- PPP1R15A (protein phosphatase 1 regulatory subunit 15A)
- MMP12 (matrix metallopeptidase 12)
- PSMF1 (proteasome inhibitor subunit 1)
- HSPA1A (heat shock protein family A (Hsp70) member 1A)
- HMOX1 (heme oxygenase 1)
- MAGEA6 (MAGE family member A6)
- DNAJB9 (DnaJ heat shock protein family (Hsp40) member B9)
- CHI3L1 (chitinase 3 like 1)
- EGR1 (early growth response 1)
- TSC22D3 (TSC22 domain family member 3)
- TMEM255A (transmembrane protein 255A)
- COXFA4L2 (cytochrome c oxidase hypoxia associated subunit FA4L2)
- HSPH1 (heat shock protein family H (Hsp110) member 1)
- IGFBP2 (insulin like growth factor binding protein 2)
- DNAJB1 (DnaJ heat shock protein family (Hsp40) member B1)
- GUSBP11 (GUSB pseudogene 11)
- HK2 (hexokinase 2)
- RTN1 (reticulon 1)
- COL10A1 (collagen type X alpha 1 chain)
- COL11A1 (collagen type XI alpha 1 chain)
- VAMP1 (vesicle associated membrane protein 1)
- CD55 (CD55 molecule (Cromer blood group))
- KLF4 (KLF transcription factor 4)
- 1060P11.3
- KDM3A (lysine demethylase 3A)
- MZB1 (marginal zone B and B1 cell specific protein)
- KLK10 (kallikrein related peptidase 10)
- UFM1 (ubiquitin fold modifier 1)
- PELI1 (pellino E3 ubiquitin protein ligase 1)
- CXCL8 (C-X-C motif chemokine ligand 8)
- KLF2 (KLF transcription factor 2)
- FOS (Fos proto-oncogene, AP-1 transcription factor subunit)
- IGKV1-5 (immunoglobulin kappa variable 1-5)
- VEGFA (vascular endothelial growth factor A)
- GAGE3
- KLHL21 (kelch like family member 21)
- EFNA1 (ephrin A1)
- NFIL3 (nuclear factor, interleukin 3 regulated)
- XIST (X inactive specific transcript)
- FOXO3 (forkhead box O3)
- GNAS (GNAS complex locus)
- MXI1 (MAX interactor 1, dimerization protein)
- BLNK (B cell linker)
- ABHD6 (abhydrolase domain containing 6, acylglycerol lipase)
- HSPA6 (heat shock protein family A (Hsp70) member 6)
- MAGEA3 (MAGE family member A3)
- ARMCX3 (armadillo repeat containing X-linked 3)
- KRT6B (keratin 6B)
- NDRG1 (N-myc downstream regulated 1)
- SOX11 (SRY-box transcription factor 11)
- BTG3 (BTG anti-proliferation factor 3)
- TCF7L2 (transcription factor 7 like 2)
- SCGB1D2 (secretoglobin family 1D member 2)
- C1QA (complement C1q A chain)
- FOSB (FosB proto-oncogene, AP-1 transcription factor subunit)
- SEC14L1 (SEC14 like lipid binding 1)

Decreased expression (92):
- ACP6 (acid phosphatase 6, lysophosphatidic)
- ADAMTS1 (ADAM metallopeptidase with thrombospondin type 1 motif 1)
- ADO (2-aminoethanethiol dioxygenase)
- AGR2 (anterior gradient 2, protein disulphide isomerase family member)
- AKAP8 (A-kinase anchoring protein 8)
- ALDH1A1 (aldehyde dehydrogenase 1 family member A1)
- ANXA7 (annexin A7)
- ARHGEF6 (Rac/Cdc42 guanine nucleotide exchange factor 6)
- ARMCX2 (armadillo repeat containing X-linked 2)
- AURKA (aurora kinase A)
- CADM1 (cell adhesion molecule 1)
- CCNA2 (cyclin A2)
- CCNF (cyclin F)
- CD59 (CD59 molecule (CD59 blood group))
- CFH (complement factor H)
- CHIC2 (cysteine rich hydrophobic domain 2)
- COG2 (component of oligomeric golgi complex 2)
- CRIP1 (cysteine rich protein 1)
- CST3 (cystatin C)
- CTSC (cathepsin C)
- CXADR (CXADR cell adhesion molecule)
- DDB2 (damage specific DNA binding protein 2)
- DUSP6 (dual specificity phosphatase 6)
- EED (embryonic ectoderm development)
- EFEMP1 (EGF-like fibulin extracellular matrix protein 1)
- GALNT7 (polypeptide N-acetylgalactosaminyltransferase 7)
- GPX1 (glutathione peroxidase 1)
- HEBP1 (heme binding protein 1)
- IGFBP4 (insulin like growth factor binding protein 4)
- JADE1 (jade family PHD finger 1)
- JADE2 (jade family PHD finger 2)
- KDELR3 (KDEL endoplasmic reticulum protein retention receptor 3)
- KIAA0485
- LRBA (LPS responsive beige-like anchor protein)
- LRIG1 (leucine rich repeats and immunoglobulin like domains 1)
- LUM (lumican)
- LXN (latexin)
- MAPK13 (mitogen-activated protein kinase 13)
- MAPKAPK3 (MAPK activated protein kinase 3)
- MBOAT7 (membrane bound acylglycerophosphatidylinositol O-acyltransferase MBOAT7)
- MMD (monocyte to macrophage differentiation associated)
- MSH6 (mutS homolog 6)
- MYC (MYC proto-oncogene, bHLH transcription factor)
- NOTCH2 (notch receptor 2)
- NRIP1 (nuclear receptor interacting protein 1)
- OXSR1 (oxidative stress responsive kinase 1)
- PAICS (phosphoribosylaminoimidazole carboxylase and phosphoribosylaminoimidazolesuccinocarboxamide synthase)
- PCTP (phosphatidylcholine transfer protein)
- PHLPP1 (PH domain and leucine rich repeat protein phosphatase 1)
- PIP4K2B (phosphatidylinositol-5-phosphate 4-kinase type 2 beta)
- PLK1 (polo like kinase 1)
- PPAT (phosphoribosyl pyrophosphate amidotransferase)
- PPM1H (protein phosphatase, Mg2+/Mn2+ dependent 1H)
- PPP3CA (protein phosphatase 3 catalytic subunit alpha)
- PTGES (prostaglandin E synthase)
- PTP4A2 (protein tyrosine phosphatase 4A2)
- PTPN11 (protein tyrosine phosphatase non-receptor type 11)
- PURA (purine rich element binding protein A)
- QDPR (quinoid dihydropteridine reductase)
- RAB4A (RAB4A, member RAS oncogene family)
- RARRES1 (retinoic acid receptor responder 1)
- RELN (reelin)
- RFC5 (replication factor C subunit 5)
- RGS2 (regulator of G protein signaling 2)
- RPL39L (ribosomal protein L39 like)
- RRP1B (ribosomal RNA processing 1B)
- RRS1 (regulator of ribosome synthesis 1)
- SCYL3 (SCY1 like pseudokinase 3)
- SERPINA3 (serpin family A member 3)
- SFRP1 (secreted frizzled related protein 1)
- SLC26A2 (solute carrier family 26 member 2)
- SLC4A4 (solute carrier family 4 member 4)
- SLC5A6 (solute carrier family 5 member 6)
- SORBS1 (sorbin and SH3 domain containing 1)
- SSX2IP (SSX family member 2 interacting protein)
- STAT3 (signal transducer and activator of transcription 3)
- STOM (stomatin)
- TBC1D4 (TBC1 domain family member 4)
- TCIM (transcriptional and immune response regulator)
- TCN1 (transcobalamin 1)
- TESC (tescalcin)
- TFF1 (trefoil factor 1)
- TFF3 (trefoil factor 3)
- TFPI2 (tissue factor pathway inhibitor 2)
- TGFBR2 (transforming growth factor beta receptor 2)
- TGFBR3 (transforming growth factor beta receptor 3)
- TPD52L1 (TPD52 like 1)
- VCAN (versican)
- VOPP1 (VOPP1 WW domain binding protein)
- WFDC2 (WAP four-disulfide core domain 2)
- ZBTB18 (zinc finger and BTB domain containing 18)
- ZNF652 (zinc finger protein 652)
